BRD-K08722369
Homo sapiens, Harmonizome dataset LINCS L1000 CMAP Chemical Perturbation Consensus Signatures

Set type: small molecule perturbation
Association: gene-small molecule associations by differential expression of gene following small molecule perturbation
Measurement: gene expression by L1000 assay

Increased expression (39):
- THAP11 (THAP domain containing 11)
- ESRP2 (epithelial splicing regulatory protein 2)
- BZW2 (basic leucine zipper and W2 domains 2)
- H1-6 (H1.6 linker histone, cluster member)
- TRIM2 (tripartite motif containing 2)
- PSMD4 (proteasome 26S subunit ubiquitin receptor, non-ATPase 4)
- AGR2 (anterior gradient 2, protein disulphide isomerase family member)
- HSPA8 (heat shock protein family A (Hsp70) member 8)
- XIC (X chromosome inactivation center)
- METAP2 (methionyl aminopeptidase 2)
- POLR1C (RNA polymerase I and III subunit C)
- TSPAN13 (tetraspanin 13)
- PPFIA2 (PPFI scaffold protein A2)
- SMAD9 (SMAD family member 9)
- PGCKA1 (PDCD10 and GCKIII kinases associated 1)
- RAB25 (RAB25, member RAS oncogene family)
- TBCC (tubulin folding cofactor C)
- CYRIA (CYFIP related Rac1 interactor A)
- NFATC3 (nuclear factor of activated T cells 3)
- RASA2 (RAS p21 protein activator 2)
- DDN (dendrin)
- EIF3D (eukaryotic translation initiation factor 3 subunit D)
- VAMP2 (vesicle associated membrane protein 2)
- LEFTY1 (left-right determination factor 1)
- AGAP1 (ArfGAP with GTPase domain, ankyrin repeat and PH domain 1)
- C1orf56 (chromosome 1 open reading frame 56)
- PNLIPRP1 (pancreatic lipase related protein 1)
- THBS4 (thrombospondin 4)
- TOMM20 (translocase of outer mitochondrial membrane 20)
- CACNG3 (calcium voltage-gated channel auxiliary subunit gamma 3)
- FMNL1 (formin like 1)
- HEXB (hexosaminidase subunit beta)
- PEX1 (peroxisomal biogenesis factor 1)
- RAP1GAP2 (RAP1 GTPase activating protein 2)
- MYCN (MYCN proto-oncogene, bHLH transcription factor)
- COPS6 (COP9 signalosome subunit 6)
- GREM1 (gremlin 1, DAN family BMP antagonist)
- MRPS2 (mitochondrial ribosomal protein S2)
- MAP2K1 (mitogen-activated protein kinase kinase 1)

Decreased expression (41):
- HSD17B10 (hydroxysteroid 17-beta dehydrogenase 10)
- RPS4Y1 (ribosomal protein S4 Y-linked 1)
- MAMLD1 (mastermind like domain containing 1)
- STAT5B (signal transducer and activator of transcription 5B)
- SLC22A4 (solute carrier family 22 member 4)
- NR2F1 (nuclear receptor subfamily 2 group F member 1)
- MROH7 (maestro heat like repeat family member 7)
- HBZ (hemoglobin subunit zeta)
- ABCC2 (ATP binding cassette subfamily C member 2)
- CDKL1 (cyclin dependent kinase like 1)
- WFDC1 (WAP four-disulfide core domain 1)
- RHOBTB1 (Rho related BTB domain containing 1)
- CDH2 (cadherin 2)
- EPHA7 (EPH receptor A7)
- GABRG3 (gamma-aminobutyric acid type A receptor subunit gamma3)
- CETN2 (centrin 2)
- GABRE (gamma-aminobutyric acid type A receptor subunit epsilon)
- WDR70 (WD repeat domain 70)
- ADAM3A (ADAM metallopeptidase domain 3A (pseudogene))
- PCNA (proliferating cell nuclear antigen)
- MAPRE1 (microtubule associated protein RP/EB family member 1)
- ANXA13 (annexin A13)
- VIPAS39 (VPS33B interacting protein, apical-basolateral polarity regulator, spe-39 homolog)
- CHIT1 (chitinase 1)
- CYTL1 (cytokine like 1)
- SLC22A3 (solute carrier family 22 member 3)
- KIF20A (kinesin family member 20A)
- CUL2 (cullin 2)
- AFF3 (ALF transcription elongation factor 3)
- RAB40A (RAB40A, member RAS oncogene family)
- TRPM1 (transient receptor potential cation channel subfamily M member 1)
- GABRA6 (gamma-aminobutyric acid type A receptor subunit alpha6)
- ACYP1 (acylphosphatase 1)
- CCR8 (C-C motif chemokine receptor 8)
- TUBA1C (tubulin alpha 1c)
- TACR1 (tachykinin receptor 1)
- TSPAN2 (tetraspanin 2)
- DZIP1 (DAZ interacting zinc finger protein 1)
- DHRS1 (dehydrogenase/reductase 1)
- URB1 (URB1 ribosome biogenesis factor)
- STARD7 (StAR related lipid transfer domain containing 7)
